Followin Utero Bpa Exposure GSE136062 1
Mus musculus, Enrichr library RNAseq Automatic GEO Signatures Mouse

Study: GSE136062
Set type: genes differentially expressed between conditions of a GEO RNA-seq study

Up-regulated or higher (250):
4930453N24Rik, Acer3, Adat1, Ahsa1, AK157302, Amd-ps3, Amd2, Amt, Apoc1, Apoo, Apool, Aprt, Aqr, Atp5f1c, Atp5mc1, Atp5mf, B4galnt2, B9d1, Bbip1, C1qbp, C3, Cacybp, Cav2, Ccar1, Cd300ld3,
Cdkl2, Cecr2, Cep95, Chchd1, Chordc1, Clk4, Cntn1, Coa3, Coq2, Coq4, Cox6c, Cox7a2, Coxfa4, Csn1s1, Cwc22, Cwc22rt1, Cwc22rt2, Cwc22rt4, Cwc22rt5, Cwc22rt6, Cwc22rt7, Ddb2, Dnph1, Dph3, Dqx1,
Dus4l, Efnb3, Eif3i, Emb, Hlf, Eva1c, Fam111a, Fastkd2, Gapdh-ps16, Gbp10, Gbp11, Gcsh, Gemin7, Glo1, Glo1-ps, Gm10108, Gm10145, Gm10221, Gm10243, Gm10297, Gm12161, Gm12586, Gm12751, Gm14253, Gm14292,
Gm20605, Gm2237, Gm2897, Gm3164, Gm37988, Gm4332, Gm4353, Gm45140, Gm6136, Gm6356, Gm6793, Gm6863, Gm9493, Gnl3, Gpank1, Gpatch4, Gpr3, Grip2, Guf1, Hddc2, Hint1, Hmga1, Hnrnpc, Hspe1, Idnk,
Ifi202b, Igf1, Immp1l, Katnbl1, Lgals9, Llph, Lsm12, Ltap1, Luc7l3, Lyrm4, Lyset, Mad1l1, Met, Mettl13, Mgst1, Mitd1, Mkks, Mlxipl, Mpc1, Mrpl1, Mrpl11, Mrpl14, Mrpl24, Mrpl30, Mrpl33,
Mrpl50, Mrps9, Mterf1a, Mterf4, Ndufaf4, Ndufb5, Ndufs4, Nifk, Nip7, Nme6, Nolc1, Nop16, Nop2, Npm1, Npm3, Nr2c2ap, Nudt19, Nudt2, Ogg1, Ogt, Orc4, Pdcd5-ps, Pdzd7, Peg3, Phospho2,
Phpt1, Plscr2, Polr1e, Polr2k, Ppid, Ppil3, Ppp1r11, Prpf38b, Psma3, Psma4, Psma5, Psma6, Psmb1, Pus3, Qtrt2, Ran, Rbm43, Rbm7, Rhpn2, Rmdn1, Rpa3, Rpia, Rpl14-ps1, Rpl17-ps5, Rpl17-ps8,
Rpl21, Rpl22, Rpl30-ps10, Rpl35a, Rpl35a-ps2, Rpl35a-ps3, Rpl35a-ps4, Rpl35a-ps6, Rpl37, Rpp30, Rpp38, Rpp40, Rps10-ps1, Rps12-ps3, Rps24-ps3, Rps25, Rps27l, Rps6-ps4, Rps7, Rsl24d1, Rsrp1, S100a10, Sarnp, Sec11c, Sec61g,
Serpinb9, Setd6, Sf3b6, Slc2a4rg-ps, Smim26, Sms, Snrpb2, Snrpe, Sod2, Srek1, Ssbp1, Stat2, Sumo1, Taf12, Tas1r3, Tbca, Tefm, Tex9, Themis, Thoc1, Thrsp, Tma7, Tmem243, Tom1l1, Tomm5,
Tor3a, Tpm3-rs7, Trim12c, Trmt10b, Trmt13, Ttc32, Txnl4a, Ube2v2, Uqcr10, Uqcrb, Uqcrh, Utp14a, Vcf2, Vmp1, Vps29, Yae1d1, Zbtb26, Zfas1, Zfp119b, Zfp184, Zfp457, Zfp869, Zfp969, Zfp979, Zfp993

Down-regulated or lower (250):
4921513I03Rik, 5830417I10Rik, AA414768, Abca5, Abhd8, Adam19, Adamts10, Adamts12, Adcy5, Adgrl1, Aebp1, Afap1, Ago2, Alx4, Ambra1, Amotl1, Ankrd44, Ano8, Por, Arhgap31, Arhgef11, Arhgef17, Arrb1, Atp1a2, Atp9a,
Atrn, Bace1, Bahcc1, BC002163, BC067074, Bicd2, Boc, Cachd1, Cacna1c, Casq1, Castor2, Cbln3, Ccdc102a, Cdc42bpa, Cdc42bpb, Cdh11, Celsr3, Cfap99, Chpf, Chpf2, Chst15, Clec14a, Clip2, Clstn1, Cnot12,
Col1a2, Col4a1, Col4a2, Col5a1, Crlf1, Crocc2, Ctif, Cygb, Dab2ip, Dgkh, Dlk2, Dock5, Dock6, Dop1b, Ebf2, Ece1, Ednra, Efnb1, Elfn1, Emp1, Eng, Ephb2, Eva1b, Ext2, Extl3,
Fam161a, Fam20a, Fat1, Fbn1, Fbxl7, Fkbp10, Flnb, Fos, Foxl1, Fst, Fzd1, Gaa, Gab2, Galnt10, Gdf6, Gdnf, Gli2, Gli3, Glis1, Gm10039, Gm10557, Gm13889, Gm20517, Gm2223, Gm2451,
Gm29609, Gm3055, Gm6325, Gm8307, Gm9385, Gna12, Golim4, Got2-ps1, Gpc6, Gpsm1, Gxylt2, Hc, Hectd4, Hhipl1, Hivep1, Hivep2, Hspg2, Htt, Icam5, Il2rb, Il3ra, Inhbb, Insyn1, Islr2, Itga11,
Itga9, Itgav, Itgb5, Itgb7, Kalrn, Kcp, Kif7, Kirrel1, Klhl26, Kmt2a, Lama2, Lamb2, Ldoc1, Limk1, Lingo1, Loxl2, Lrp1, Lrrc32, Man2a2, Map3k3, Mapk8ip3, Mboat4, Mdga1, Med13l, Megf8,
Mical2, Mical3, Mmp14, Mmp17, Mrc2, Mtcl2, Nap1l5, Nav1, Ncam1, Ndst1, Nhsl2, Nin, Nomo1, Nphp3, Ntn4, P2ry2, Pakap, Pappa, Papss2, Pcdhga10, Pcdhga11, Pcnx1, Pcnx3, Pdgfrb, Pdgfrl,
Pdia5, Pdzrn3, Pear1, Pgap1, Phldb1, Phospho1, Piezo1, Pigs, Pira1, Plxna1, Plxnb2, Pofut2, Polm, Ppp1r15a, Pkd1, Prrx2, Ptprm, Ptprn, Ptprs, Rab11fip3, Rab43, Radil, Rai14, Rapgef1, Rcn3,
Rftn1, Rhoj, Rnf24, Ror2, Rps3a2, Rps3a3, Rps4l, Rps6ka2, Rptor, Rusc2, Rxfp2, Scamp5, Scarf2, Sec24d, Selenbp2, Sema4g, Sema6d, Serpinf1, Shank3, Shisa6, Slc6a17, Smad6, Sned1, Sycp1, Syde2,
Tanc1, Tcf4, Tchh, Tgfb2, Tln2, Tnfsf15, Tnk2, Tnks, Tnrc18, Trim3, Triobp, Trpm4, Tshz3, Ttc28, Ttc7, Usp2, Vasn, Vav2, Vps13d, Wdfy3, Wnt5a, Xylt2, Zbed6, Zbtb38, Zswim6
